# PSPC1

Organism: Homo sapiens
Source: Harmonizome dataset CM4AI KOLF21J CRISPRi Gene Perturbation Atlas
Set type: gene perturbation
Association: gene-gene perturbation associations by differential expression of gene A following perturbation of gene B
Measurement: gene expression by RNA-seq

paraspeckle component 1. This gene encodes a nucleolar protein that localizes to punctate subnuclear structures that occur close to splicing speckles, known as paraspeckles. These paraspeckles are composed of RNA-protein structures that include a non-coding RNA, NEAT1/Men epsilon/beta, and the Drosophila Behavior Human Splicing family of proteins, which include the product of this gene and the P54NRB/NONO and PSF/SFPQ proteins. Paraspeckles may function in the control of gene expression via an RNA nuclear retention mechanism. The protein encoded by this gene is found in paraspeckles in transcriptionally active cells, but it localizes to unique cap structures at the nucleolar periphery when RNA polymerase II transcription is inhibited, or during telophase. Alternative splicing of this gene results in multiple transcript variants. A related pseudogene, which is also located on chromosome 13, has been identified. [provided by RefSeq, Aug 2011] (NCBI Entrez Gene Database, 55269)

Increased expression (267):
SVOP, MBOAT4, GPR62, DCAF12L2, TTLL9, KCNJ1, GFI1B, LRG1, CLCNKA, KCNIP3, ANKRD62, ARL14EPL, PRB2, B3GALT2, CALML6, CLCF1, SLC22A25, LTB4R2, DUSP10, DUSP29, KCNK4, CALHM5, RHEX, GLUD2, TAS2R31,
ST6GALNAC2, ZNF414, GPR21, PCDHB1, TNIP3, CD160, ASB10, DGAT2L6, HES7, KCNJ9, ZNF560, OR6M1, GJB3, OR2J3, ARSF, TCAF2, IL2RA, TRPC5OS, GYS2, LOC105378220, ABCA4, ABCA6, SLC22A7, SLC10A5, STAP1,
NR4A3, HLA-DRB5, KRT72, TMEM121, TPSD1, ABCG5, C1orf146, TDRD6, MS4A18, LCN12, KCNE2, CELA1, CPB1, DLX4, SPRR1B, FGL2, CPNE8-AS1, DUSP9, OR2T8, OTOR, STX11, SLC1A7, C1QTNF9B, OR56B2, SPATA20,
OSTN, HNF1B, LGSN, ADGRG7, GPX5, IFT70B, SMIM35, CFAP276, H2BW2, TENT5D, VXN, AJM1, G6PC1, SQOR, SELE, GIPC3, OR2D3, GLP2R, GDF10, ISM2, TAS2R3, SLC6A19, LILRA4, NKAPL, LAX1,
ZBTB2, DEPDC1B, SCGN, TRH, SLC46A2, RLBP1, LIPC, HAPLN2, C3orf80, CCR6, CLDN9, TUBA3D, PCDHB10, PCDHB11, MTNR1B, KLHL31, PCDHA7, ACTL10, PGAM4, RPS21, DRC5, SHOX2, KLK6, KRTAP5-11, FSHR,
KCNK7, SAMD7, NT5DC4, TFAP2A, HS3ST6, B4GALNT1, IGFBP1, PDCD1, CRHBP, DLX3, TOPAZ1, BLOC1S6, CSTA, EFCAB3, CPA2, SULT2A1, TMEM207, SLC6A17, CALHM3, ADAM2, GOLGA6C, ERICH6B, CDHR5, ISL2, HSPA1L,
RGCC, CTAGE4, CRYBB2, CRYBB3, SPATA31A1, THBD, BCL2L15, PSG3, FGF9, LYVE1, MSANTD1, TMPRSS12, GHRH, INSL6, GPR179, KCNA7, OXER1, GOLGA8T, DMRTB1, GALNT5, CLEC2B, CFB, CHST7, MYADML2, TMEM45B,
CHAT, NFYA, EPX, LYPD5, ZXDA, NUTM2D, DCT, SLC51B, C1orf105, ALOX5AP, TMPPE, LOC112694756, FGF16, YY2, ZMIZ2, CLCN3, C17orf114, ACAD9, ENTPD7, CYB5A, HSPB1, PLD1, RETSAT, RTF1, COPS5,
ADAM23, LARP1B, DXO, CELF1, HNRNPF, GFY, LIN37, PHKB, XBP1, BICD2, MRPL19, UNC45A, IZUMO3, MTF1, MATN3, DIAPH3, PPP6R3, ANLN, LLGL2, MFAP1, COPS6, ADCY4, INTS14, PRPF40B, SYNM,
RBM12B, KLHDC9, POLK, SYDE1, KRR1, EVA1A, ZNF550, BTLA, SELENOW, PLCD1, PIGBOS1, SNX15, MYH10, SLC25A46, CDKL2, RPS6KA2, LRSAM1, FBXO7, HEATR3, ZDHHC23, RXRB, ZNF586, METAP1D, CATSPERB, PRPF4,
GUCD1, HSD17B2, CYP19A1, DEF6, TNFSF4, CD52, GPR183, DNAJC28, TMEM86B, ADAMTSL2, TTC29, RELT, H2BC15, NOL12, MED10, SKP2, PLAA

Decreased expression (112):
ADAP1, SPMIP2, FLNC, SERPINE3, CHMP2B, SLC4A9, NGF, PAGE4, SLC6A13, LRRC56, PSPC1, IL2RB, ANKRD61, CLNK, ANKRD34A, BTNL8, TMC8, AZU1, KCNE4, P2RX7, TRAM1L1, BNC1, PRELP, TTC23, CLDN18,
CASQ1, FAIM2, CERKL, WDR64, GNMT, OAF, ITIH4, CHRNA9, TACSTD2, TMEM184A, ZNF107, P2RY6, LYL1, POLR2D, ASB16, NDUFA8, MOXD1, CHMP4A, EPHB2, HELB, CEACAM19, STYK1, GEMIN6, ZNF24, STK38L,
DMRTA1, MAML3, DCBLD1, CCDC186, CYB5B, SDCBP2, ODAD4, FAM110D, ANKFN1, RUMY1, ADAMTS5, H2BC10, COL16A1, TUBGCP2, SSR3, MTURN, ALOX12B, DYNLRB1, UVRAG, MRC2, EEF1AKMT1, DTX1, AP5B1, YWHAG, APOBEC3F,
RARA, SLC8A3, RUNDC3B, INSYN2B, CSNK1G3, COLEC12, PTCD3, PBLD, GMPR, PARD6G, BMERB1, TSLP, PCDHB4, HCLS1, LAT, MMP21, EMC4, PRKCSH, LIN28B, PMF1, SEMA4G, SERPINI1, YWHAQ, LRFN2, CALHM2,
ZNF469, POP1, PSME2, RBM41, MYORG, VAPB, FLRT2, KATNA1, NR3C1, DGKH, FOXO6, TCEANC2
